Organism: Homo sapiens
Source: KEA3, L1000FWD kinase drug targets library
Content: genes that change under drugs that target the kinase (L1000)

Genes (471):
AADAC, ABCD3, ABCG1, ABHD4, ACACA, ACADL, ACTG2, ACTR2, ADAM12, ADD1, ADH5, ADM, AGO2, AKR1B1, AKR1C3, ALCAM, ALDH3A2, ALDH7A1, ALOX5AP, ANKRD10, ANKRD12, ANPEP, ANXA4, AP1S2, APOA1,
APOB, APOC2, AQP1, AQP9, AREG, ARHGAP32, ARHGDIB, ARHGEF3, ARL4A, ATG5, ATP10B, ATP2B1, ATP6V0E2, ATP6V1A, ATP9A, AUH, AZGP1, AZU1, B4GALT6, BDH2, BEX1, BIK, BIRC2, BOP1, BTBD3,
BTG1, BTN3A2, C1QA, C1QB, C2CD5, C5AR1, CAMK2N1, CAST, CBR3, CBR4, CCL2, CCL20, CCL5, CCN2, CCND1, CCNG2, CCT2, CD14, CD163, CD19, CD24, CD247, CD36, CD58, CD59,
CD69, CD96, CDC20, CDC25A, CDC42SE1, CDC6, CDH2, CDK19, CDKN1B, CDV3, CEACAM5, CEACAM6, CEMIP, CEP70, CHD7, CHI3L1, CHMP6, CHN1, CHST1, CHST15, CLC, CLDN3, CLEC2B, CLIC3, CLTB,
COG2, COL11A1, COL1A1, COL5A1, CPE, CRABP1, CRIP1, CSTA, CTSB, CXCL1, CXCL8, CYBRD1, CYCS, CYFIP2, CYP1B1, CYP4B1, DAB2, DAD1, DALRD3, DAPK1, DDX21, DDX60, DENND1B, DKK1, DLC1,
DLK1, DMD, DNAJB2, DNAJB6, DOK5, DPH2, DPM3, DPP4, DSTN, DUSP6, EDN1, EFNA1, EFNB2, EFS, EIF2S3, EIF4G1, EIF5, ELANE, ENO1, ENO2, EREG, ESR1, ETS1, ETS2, EXOSC4,
FABP4, FAM171A1, FAM30A, FBLN1, FCGR2B, FHL2, FKBP14, FLRT3, FN1, FNBP1L, FOSL1, FOXO4, FRMD4B, FUS, FXYD2, G0S2, G3BP1, GAB2, GABARAPL1, GABPB1, GABRE, GADD45G, GALC, GALNT7, GATA3,
GATA6, GBP2, GIMAP6, GINS2, GLIPR1, GMPPB, GNAS, GNLY, GOLPH3L, GPX7, GREM1, GRIA2, GULP1, GZMA, GZMH, H1-0, HBEGF, HDAC9, HEPH, HLA-C, HLA-E, HLA-F, HLA-G, HNRNPU, HOPX,
HOXB6, HOXB7, HPGD, HPSE, HSPD1, HTR2B, ID3, IDH1, IER3, IER5, IFITM1, IFITM2, IGFBP2, IGFBP6, IGKC, IGSF3, IL13RA1, IL1R1, IL2RB, IL32, IL6, IL7R, IMPA2, IMPDH2, INHBA,
INPP5A, INSIG1, INSR, IQGAP1, IQGAP2, IRX5, ISG15, ISG20, ISOC1, ITM2A, ITM2B, JUN, KAT2B, KHNYN, KIFAP3, KLHL21, KLK5, KLK6, KRT17, KRT18, KRT19, LAIR2, LCP2, LITAF, LMCD1,
LMO3, LOX, LPIN1, LPL, LRRC17, LSM6, LXN, LYZ, MAGEA3, MAN1A2, MAN1C1, MAP4K4, MARCKS, MCM4, MCM5, MET, MGST3, MICAL2, MLLT3, MMP19, MMP7, MOCOS, MPPED2, MS4A1, MS4A3,
MSLN, MSMB, MT1M, MUC2, MYC, MYCBP, MYCL, MYH11, MYO15B, N4BP2L2, NAV3, NCAPG2, NDRG3, NEAT1, NFE2L1, NHERF1, NID1, NNT, NOLC1, NPR3, NR2F1, NRIP1, NT5E, NTS, NUDT11,
NUDT21, NUPR1, OGFRL1, OLFM4, OPN3, OXCT1, OXTR, P2RY14, P4HTM, PABPC4, PADI2, PAM, PAPOLA, PCMTD2, PCSK2, PDCD4, PDGFA, PDGFC, PDGFD, PDIA3, PDZK1, PEG10, PENK, PER2, PER3,
PGLS, PHLDA1, PID1, PLAC8, PLAT, PLAUR, PLEC, PLEKHA1, PLK2, PLOD2, PMM2, POLD4, POLE3, POLR2D, POSTN, PPIF, PRF1, PRKCH, PRSS2, PSMB8, PTCH1, PTEN, PTGS1, PTX3, PUF60,
PYGL, QPCT, RAB21, RAB29, RAB31, RABGGTB, RAPGEF5, RARRES1, RASGRP1, RASGRP3, RBPMS, RCAN2, REEP5, REG1A, REG3A, RELB, RERE, RGS2, RGS4, RHOC, ROBO1, RPS6KA1, RRM2, S100A12, S100P,
SCEL, SCG5, SCGB1D2, SCGB2A1, SCGB2A2, SERPINB6, SERPINE1, SET, SFN, SLC12A2, SLC19A2, SLC1A4, SLC22A4, SLC24A3, SLC25A32, SLC25A36, SLC31A1, SLC39A4, SLC43A3, SLC47A1, SLC4A4, SLC52A2, SLC5A6, SLC6A8, SLC7A1,
SLCO3A1, SLK, SMAD3, SNAI2, SNX7, SOX4, SOX9, SPAG6, SPINK4, SPR, SPRY2, SPRY4, SRSF11, SST, STC1, STEAP1, STK17A, STK17B, STOM, SUCLA2, SULF1, SULT1C2, TAGLN2, TBC1D2B, TBC1D9,
TCFL5, TCL1A, TDO2, TDRD3, TENM1, TFAP2A, TFF1, TFF3, TFRC, TGFBI, TGFBR3, THBS1, TIMP3, TLCD3A, TLE1, TMEM35A, TMEM45A, TNFAIP6, TNFSF10, TOX, TP53I3, TPM4, TRAC, TRIL, TRIP13,
TSC22D3, TSPYL5, TUBA4A, TUBB2A, UBE3C, UBR7, UGCG, VCAN, VNN1, VPS72, VSIG4, VWA8, WDR7, WT1, XPO7, YTHDF1, ZBTB18, ZBTB20, ZNF185, ZNF589, ZSCAN31

Set: FGFR1.FGFR2.FGFR3.FGFR4.FLT1.FLT4.KDR.PDGFRA.PDGFRB LJP002 HS578T 24H:BRD-K49075727-001-03-6:10
